Organism: Homo sapiens
Source: Harmonizome dataset CMAP Signatures of Differentially Expressed Genes for Small Molecules
Set type: small molecule perturbation
Association: gene-small molecule associations by differential expression of gene following small molecule perturbation
Measurement: gene expression by microarray

Increased expression (99):
- PCK2 (phosphoenolpyruvate carboxykinase 2, mitochondrial)
- ITGAM (integrin subunit alpha M)
- SLC7A2 (solute carrier family 7 member 2)
- ST8SIA3 (ST8 alpha-N-acetyl-neuraminide alpha-2,8-sialyltransferase 3)
- TNFAIP3 (TNF alpha induced protein 3)
- TNF (tumor necrosis factor)
- ASNS (asparagine synthetase (glutamine-hydrolyzing))
- ISG20 (interferon stimulated exonuclease gene 20)
- PIK3IP1 (phosphoinositide-3-kinase interacting protein 1)
- MEF2D (myocyte enhancer factor 2D)
- GMPR (guanosine monophosphate reductase)
- MTHFR (methylenetetrahydrofolate reductase)
- LAMC2 (laminin subunit gamma 2)
- MAFF (MAF bZIP transcription factor F)
- TNFRSF11B (TNF receptor superfamily member 11b)
- IFIT1 (interferon induced protein with tetratricopeptide repeats 1)
- PLEKHF1 (pleckstrin homology and FYVE domain containing 1)
- RND1 (Rho family GTPase 1)
- ASIC3 (acid sensing ion channel subunit 3)
- MYCL (MYCL proto-oncogene, bHLH transcription factor)
- GADD45A (growth arrest and DNA damage inducible alpha)
- PPP1R15A (protein phosphatase 1 regulatory subunit 15A)
- PSPH (phosphoserine phosphatase)
- TREM1 (triggering receptor expressed on myeloid cells 1)
- H4C8 (H4 clustered histone 8)
- CHAC1 (ChaC glutathione specific gamma-glutamylcyclotransferase 1)
- INHBE (inhibin subunit beta E)
- CD70 (CD70 molecule)
- ADPRM (ADP-ribose/CDP-alcohol diphosphatase, manganese dependent)
- NFKB2 (nuclear factor kappa B subunit 2)
- SERHL2 (serine hydrolase like 2)
- VEGFA (vascular endothelial growth factor A)
- RELB (RELB proto-oncogene, NF-kB subunit)
- AREG (amphiregulin)
- LIF (LIF interleukin 6 family cytokine)
- DDIT4 (DNA damage inducible transcript 4)
- SH3BP2 (SH3 domain binding protein 2)
- CFB (complement factor B)
- PPP1R37 (protein phosphatase 1 regulatory subunit 37)
- IL2RG (interleukin 2 receptor subunit gamma)
- NAB1 (NGFI-A binding protein 1)
- SLC1A4 (solute carrier family 1 member 4)
- MAOA (monoamine oxidase A)
- LTB (lymphotoxin beta)
- RPS6KA2 (ribosomal protein S6 kinase A2)
- ICAM1 (intercellular adhesion molecule 1)
- THRB (thyroid hormone receptor beta)
- KLHL24 (kelch like family member 24)
- SLC7A11 (solute carrier family 7 member 11)
- HOXC5 (homeobox C5)
- SLC25A30 (solute carrier family 25 member 30)
- NFIL3 (nuclear factor, interleukin 3 regulated)
- NUPR1 (nuclear protein 1, transcriptional regulator)
- NR4A1 (nuclear receptor subfamily 4 group A member 1)
- PHLDA1 (pleckstrin homology like domain family A member 1)
- HBEGF (heparin binding EGF like growth factor)
- TRIB3 (tribbles pseudokinase 3)
- BET1L (Bet1 golgi vesicular membrane trafficking protein like)
- COL1A1 (collagen type I alpha 1 chain)
- CYP2E1 (cytochrome P450 family 2 subfamily E member 1)
- MYT1 (myelin transcription factor 1)
- H2BC17 (H2B clustered histone 17)
- RIGI (RNA sensor RIG-I)
- KLF6 (KLF transcription factor 6)
- CLIC2 (CLIC family member 2)
- TPP1 (tripeptidyl peptidase 1)
- TLR2 (toll like receptor 2)
- NF2 (NF2, moesin-ezrin-radixin like (MERLIN) tumor suppressor)
- LOC157562
- CGA (glycoprotein hormones, alpha polypeptide)
- PMAIP1 (phorbol-12-myristate-13-acetate-induced protein 1)
- ATF3 (activating transcription factor 3)
- OPRK1 (opioid receptor kappa 1)
- PLK3 (polo like kinase 3)
- NNAT (neuronatin)
- BAIAP3 (BAI1 associated protein 3)
- EPHB6 (EPH receptor B6)
- UPK1B (uroplakin 1B)
- SEMA6B (semaphorin 6B)
- TM4SF1 (transmembrane 4 L six family member 1)
- IL1RN (interleukin 1 receptor antagonist)
- CEMIP (cell migration inducing hyaluronidase 1)
- EFNB3 (ephrin B3)
- TXNIP (thioredoxin interacting protein)
- BIRC3 (baculoviral IAP repeat containing 3)
- ADRA1B (adrenoceptor alpha 1B)
- OASL (2'-5'-oligoadenylate synthetase like)
- KCNN1 (potassium calcium-activated channel subfamily N member 1)
- MYC (MYC proto-oncogene, bHLH transcription factor)
- DDIT3 (DNA damage inducible transcript 3)
- CACNA1G (calcium voltage-gated channel subunit alpha1 G)
- SVEP1 (sushi, von Willebrand factor type A, EGF and pentraxin domain containing 1)
- MALL (mal, T cell differentiation protein like)
- DRD1 (dopamine receptor D1)
- MRC2 (mannose receptor C-type 2)
- SYNE3 (spectrin repeat containing nuclear envelope family member 3)
- MBNL2 (muscleblind like splicing regulator 2)
- FCAR (Fc alpha receptor)
- CSHL1 (chorionic somatomammotropin hormone like 1)

Decreased expression (100):
- A4GALT (alpha 1,4-galactosyltransferase (P1PK blood group))
- ABHD3 (abhydrolase domain containing 3, phospholipase)
- ACTG2 (actin gamma 2, smooth muscle)
- ADAP2 (ArfGAP with dual PH domains 2)
- ADCY7 (adenylate cyclase 7)
- ALDH3B1 (aldehyde dehydrogenase 3 family member B1)
- APOLD1 (apolipoprotein L domain containing 1)
- ARHGDIB (Rho GDP dissociation inhibitor beta)
- ARSB (arylsulfatase B)
- ATG16L1 (autophagy related 16 like 1)
- ATP13A2 (ATPase cation transporting 13A2)
- BCORL1 (BCL6 corepressor like 1)
- BRINP3 (BMP/retinoic acid inducible neural specific 3)
- BTF3P12 (basic transcription factor 3 pseudogene 12)
- C2orf68 (chromosome 2 open reading frame 68)
- C5AR2 (complement C5a receptor 2)
- CA2 (carbonic anhydrase 2)
- CAMK1 (calcium/calmodulin dependent protein kinase I)
- CBX8 (chromobox 8)
- CDK18 (cyclin dependent kinase 18)
- CLCN6 (Cl-/H+ antiporter 6)
- CLN6 (CLN6 transmembrane ER protein)
- CORO7 (coronin 7)
- CPPED1 (calcineurin like phosphoesterase domain containing 1)
- CUZD1 (CUB and zona pellucida like domains 1)
- DMTN (dematin actin binding protein)
- DNAJA4 (DnaJ heat shock protein family (Hsp40) member A4)
- DYRK3 (dual specificity tyrosine phosphorylation regulated kinase 3)
- EDEM1 (ER degradation enhancing alpha-mannosidase like protein 1)
- EMSY (EMSY transcriptional repressor, BRCA2 interacting)
- ERCC6L (ERCC excision repair 6 like DNA helicase)
- ERN2 (endoplasmic reticulum to nucleus signaling 2)
- EXD3 (exonuclease 3'-5' domain containing 3)
- FLT4 (fms related receptor tyrosine kinase 4)
- FOXI1 (forkhead box I1)
- GALNT14 (polypeptide N-acetylgalactosaminyltransferase 14)
- GATA4 (GATA binding protein 4)
- H2BC7 (H2B clustered histone 7)
- HDAC11 (histone deacetylase 11)
- HSPA1L (heat shock protein family A (Hsp70) member 1 like)
- HSPA2 (heat shock protein family A (Hsp70) member 2)
- HTR1E (5-hydroxytryptamine receptor 1E)
- IFT140 (intraflagellar transport 140)
- IL17RA (interleukin 17 receptor A)
- ITGA3 (integrin subunit alpha 3)
- ITPKB (inositol-trisphosphate 3-kinase B)
- KCNS3 (potassium voltage-gated channel modifier subfamily S member 3)
- KLHL25 (kelch like family member 25)
- L2HGDH (L-2-hydroxyglutarate dehydrogenase)
- LGR4 (leucine rich repeat containing G protein-coupled receptor 4)
- LINC03124 (long independently transcribed non-coding RNA 3124)
- LMO2 (LIM domain only 2)
- LOC202181
- LRP2 (LDL receptor related protein 2)
- LSM14B (LSM family member 14B)
- LZTS3 (leucine zipper tumor suppressor family member 3)
- MAGI1 (membrane associated guanylate kinase, WW and PDZ domain containing 1)
- MBTPS2 (membrane bound transcription factor peptidase, site 2)
- METTL8 (methyltransferase 8, tRNA N3-cytidine)
- MRM1 (mitochondrial rRNA methyltransferase 1)
- NEK11 (NIMA related kinase 11)
- NKAIN1 (sodium/potassium transporting ATPase interacting 1)
- OPA3 (outer mitochondrial membrane lipid metabolism regulator OPA3)
- P3H1 (prolyl 3-hydroxylase 1)
- PAIP2B (poly(A) binding protein interacting protein 2B)
- PARD6A (par-6 family cell polarity regulator alpha)
- PCOTH (prostate and testis expressed opposite C1QTNF9B and MIPEP)
- PHACTR4 (phosphatase and actin regulator 4)
- PIGQ (phosphatidylinositol glycan anchor biosynthesis class Q)
- PIK3C2B (phosphatidylinositol-4-phosphate 3-kinase catalytic subunit type 2 beta)
- PIM2 (Pim-2 proto-oncogene, serine/threonine kinase)
- PLCXD1 (phosphatidylinositol specific phospholipase C X domain containing 1)
- PMP22 (peripheral myelin protein 22)
- PPP1R3C (protein phosphatase 1 regulatory subunit 3C)
- PRR4 (proline rich 4)
- R3HCC1L (R3H domain and coiled-coil containing 1 like)
- RAB30 (RAB30, member RAS oncogene family)
- RBL1 (RB transcriptional corepressor like 1)
- RNF2 (ring finger protein 2)
- RPL23AP32 (ribosomal protein L23a pseudogene 32)
- RTL10 (retrotransposon Gag like 10)
- SAYSD1 (SAYSVFN motif domain containing 1)
- SCMH1 (Scm polycomb group protein homolog 1)
- SCN1B (sodium voltage-gated channel beta subunit 1)
- SERPINF1 (serpin family F member 1)
- SLC16A10 (solute carrier family 16 member 10)
- SLC44A1 (solute carrier family 44 member 1)
- SLIT2 (slit guidance ligand 2)
- SNAPC2 (small nuclear RNA activating complex polypeptide 2)
- SYNC (syncoilin, intermediate filament protein)
- TDRD1 (tudor domain containing 1)
- TMEM164 (transmembrane protein 164)
- TOPORS (TOP1 binding arginine/serine rich protein, E3 ubiquitin ligase)
- UBQLN4 (ubiquilin 4)
- UNC119 (unc-119 lipid binding chaperone)
- VPS37B (VPS37B subunit of ESCRT-I)
- XK (X-linked Kx blood group antigen, Kell and VPS13A binding protein)
- ZIC3 (Zic family zinc finger 3)
- ZNF611 (zinc finger protein 611)
- ZNF675 (zinc finger protein 675)

Set: ivermectin-2213
